Organism: Homo sapiens
Source: Harmonizome dataset LINCS L1000 CMAP Signatures of Differentially Expressed Genes for Small Molecules
Set type: small molecule perturbation
Association: gene-small molecule associations by differential expression of gene following small molecule perturbation
Measurement: gene expression by L1000 assay

Increased expression (39):
- 1060P11.3
- ADARB1 (adenosine deaminase RNA specific B1)
- ADRB2 (adrenoceptor beta 2)
- ANOS1 (anosmin 1)
- ARHGAP32 (Rho GTPase activating protein 32)
- ARID5B (AT-rich interaction domain 5B)
- CBX1 (chromobox 1)
- CES1 (carboxylesterase 1)
- CLCA2 (chloride channel accessory 2)
- CLU (clusterin)
- CPB1 (carboxypeptidase B1)
- CSRP2 (cysteine and glycine rich protein 2)
- CX3CR1 (C-X3-C motif chemokine receptor 1)
- DOCK4 (dedicator of cytokinesis 4)
- DSP (desmoplakin)
- EFEMP1 (EGF-like fibulin extracellular matrix protein 1)
- HNMT (histamine N-methyltransferase)
- IGF2BP3 (insulin like growth factor 2 mRNA binding protein 3)
- KAT6B (lysine acetyltransferase 6B)
- KCNJ2 (potassium inwardly rectifying channel subfamily J member 2)
- KCTD12 (potassium channel tetramerization domain containing 12)
- LIMCH1 (LIM and calponin homology domains 1)
- MEIS1 (Meis homeobox 1)
- MTSS1 (MTSS I-BAR domain containing 1)
- MTUS1 (microtubule associated scaffold protein 1)
- NEDD9 (neural precursor cell expressed, developmentally down-regulated 9)
- NRCAM (neuronal cell adhesion molecule)
- PDZD2 (PDZ domain containing 2)
- PELI1 (pellino E3 ubiquitin protein ligase 1)
- POLD4 (DNA polymerase delta 4, accessory subunit)
- RCBTB2 (RCC1 and BTB domain containing protein 2)
- SCGB2A2 (secretoglobin family 2A member 2)
- SGK1 (serum/glucocorticoid regulated kinase 1)
- SLC1A1 (solute carrier family 1 member 1)
- SLIT2 (slit guidance ligand 2)
- TBC1D9 (TBC1 domain family member 9)
- TMSB15A (thymosin beta 15A)
- TNFSF10 (TNF superfamily member 10)
- ZNF185 (zinc finger protein 185 with LIM domain)

Decreased expression (32):
ACTB CA2 CCL2 CD69 COL3A1 COL6A2 CXCL1 CXCL8 DCK DMAC2L F3 FAM30A FCER1A FHL2 GNA11 HBD ID1 IGHM MMP3 NID2 NNMT OLFM4 PPBP RRS1 S100A2
SLC35A3 SLC4A4 SLC7A1 TCL1A TFPI2 TSPAN8 TUBA4A

Gene set: BRD-A18328003_GDC-0980_SKBR3_3_h_0.04_um
